Organism: Homo sapiens
Source: ChEA3 benchmark signatures
Content: genes that go up after a single transcription factor is knocked out, knocked down or overexpressed (GEO study)

Genes (278):
HDGF, AMMECR1, TNFRSF4, MAPKAPK5, ACSS2, GPAT3, TGM5, EPN1, YY1AP1, NAPSB, ECHS1, EEF2KMT, SOX9, CCL5, NEMP2, RBM38, HAT1, SH3PXD2A, CXXC5, BIRC3, TMED1, DSG2, MICB, SLC30A7, NAB1,
MSRB1, HMGB2, LYN, GPAM, TOP1, MT1E, ABCA3, SIRPA, SPN, GMNN, SNHG9, ARPC2, MCEE, ITGA1, PRAC1, MAL, MBIP, CSNK1D, ZDHHC9, BAMBI, CCND1, FCN1, PIK3R3, TMPRSS3, LGALS3,
ADGRG5, PNO1, SH3BP1, SLC5A6, EDN1, PLEK, CD1D, MKNK2, RAB23, CENPL, SNRNP35, HMGCS1, DICER1, YARS1, SIAH2, LPP, TXNRD1, ZC3H12C, ARID1A, ALG14, SECISBP2, NANOS3, TM7SF3, NCAPD2, ZFAND2A,
NCK2, IL17RB, CT45A5, CABLES1, EID2B, PSMG1, VCAM1, RRN3, RHOA, CDH2, STAM, EED, TNFAIP3, EBI3, ITGB8, FHL3, TADA2A, SSTR2, ARID3A, CCR7, PRPS2, TICAM1, SPDL1, GZMH, RRP12,
MT1X, CD27-AS1, DYNLT1, SRGN, RPIA, IL1B, FNDC3A, IDO2, CYBRD1, PLXDC2, SNHG15, TRAPPC4, CCL22, NR3C1, STING1, PRKDC, S100A11, CD1C, RPL23, PIK3C2A, ATP11C, RAB5A, ID2, DGUOK, NINJ1,
FABP4, SYNE2, DRAM1, CUL9, CEP135, TUBB2B, ZNF680, S100A10, CNIH4, PRDM10, CARHSP1, NCF2, DUSP4, IQGAP1, CLN5, RPL14, KDM3A, TENT4A, RHOBTB3, TOR4A, A2M, PIP5K1C, RNF4, FKBP14, HTATIP2,
SOCS2, RGS16, CD83, RNASE6, ENOPH1, MT1F, IER3, NABP1, ANAPC5, POGLUT3, LDHA, SRFBP1, TMEM156, ADNP2, DUSP3, MGST1, PLAAT2, UBE2E2, HVCN1, PPP1R10, TRIP13, RHOQ, TMCO1, CFLAR, ARL8B,
NUP62, CLIP2, FSCN1, TM9SF2, NQO1, ADGRE5, MYB, TMX4, CMTM7, SRC, TRPV2, FTH1P3, PUS1, LGALS8, STK24, CXCR5, CLEC2D, TNFAIP2, NHLRC3, BNIP3L, GPR65, ZCCHC14, SEMA6A, SIGLEC10, FAM162A,
PCSK7, USF2, TPI1, ITPK1, ACTRT1, OGFOD3, NIFK, SERTAD3, LILRB3, DDIT3, UGCG, CKB, MT1A, FCRLB, PPM1G, CSE1L, TNFRSF11B, ATXN2L, BASP1, NOB1, CD70, TMEM119, TMEM175, TNFRSF17, SESN3,
OLMALINC, LGALS14, ARHGDIA, ZSWIM3, MYD88, IL4I1, LYPLA1, HSCB, VASH2, FTH1, ZNF707, RBM5, VAMP8, ZMYND8, GALNT18, SNORA33, METTL1, CD44, SERPINB1, CLC, STX4, APOBEC3G, H2BC9, IFNGR2, HLA-DMB,
ANKRD50, TMEM14B, ATF4, GALM, MYC, VAMP3, MYO1G, MAK16, IER3IP1, MINDY4, POP4, TRA2B, IGFBP4, NT5DC2, TNIP1, BRIX1, MYBPC2, CHD7, PMAIP1, PLAUR, PGAM4, FSTL3, ZNF721, PRRT3, TRIP10,
PICALM, MAP3K8, GCNT3

Experiment: ESRRA KD HUMAN GSE50588 CREEDSID GENE 2821 UP
